Experiment: AIRE OE MOUSE GSE12073 CREEDSID GENE 1173 UP
Species: Mus musculus (genes given as human orthologs)
Database: ChEA3 benchmark signatures
Content: genes that go up after a single transcription factor is knocked out, knocked down or overexpressed (GEO study)

Genes (326):
EGR1, POLR2G, LAPTM4B, COL3A1, SYNPR, SNX17, ATP5F1A, PSMB5, CRIP1, UBALD2, PPP2R1A, ATP9A, NPC2, TAC1, NCKAP1, NDUFA12, ATP5MC3, CDH17, HSD17B11, PDCD6, PCSK1N, ARHGAP36, PRKAR1A, FBP1, CRYBA2,
ATP6V0D1, ATP1B1, SCPEP1, TSPYL3, RETREG2, VIP, PRDX1, HEXA, EPCAM, STMN2, SPP1, CD81, MAPK10, CEP170B, P4HB, APMAP, B3GALNT1, SEZ6L2, GDI1, ARL3, SYT11, FABP1, ALDH9A1, PEBP1, SLC25A3,
GNS, TSPAN3, NAP1L5, IER3, TMEM50A, TMEM130, RPL10, STX16, LGALS4, PIGP, FHIP2B, G6PC2, NBR1, COX6B1, NDRG4, ATP6AP1, ATP6V0E2, SOD1, PAPPA2, BEX1, TECR, INPP5F, SPARC, GGA2, NKX2-2,
GAA, NDUFS6, TMEM176A, F13A1, TNFRSF1A, LAMP1, SLC39A7, TUBA1B, CALM1, PLAC8, DSTN, FSTL1, TBCD, MAN1C1, COL1A2, LRP11, ARHGDIA, IGSF1, PKM, ACAT2, TUBB2B, UBR4, MOCS2, CTBP1, MYADM,
ALPI, PSMD1, ALDOA, YWHAE, MRFAP1, IAPP, SERPING1, CAPNS1, RAMP2, GPRASP3, ST6GAL1, REG3G, EEF1A1, COG7, PSMB7, RPN1, FOS, TCP1, DYNLL1, SPTAN1, CPLX1, PCSK2, PSMB4, NME1, GNAS,
TSC22D1, SPC25, DNER, DPYSL2, VPS28, ATP5MK, FLOT2, BGN, NOCT, ISL1, GCSH, ATP6V0E1, COL1A1, PAPSS2, PSMA5, VDAC3, CFL1, BEX2, BRK1, EHD4, TRIM35, MPP3, CCT2, GDE1, HHEX,
GRP, YWHAB, CISD1, GPX3, UGDH, CDK2AP1, DCAF13, YWHAQ, ABRAXAS2, SYT13, AP1M1, HSP90B1, EPAS1, KDR, TIMM23, BASP1, TMEM176B, BEX3, MATN2, PRSS2, FKBP9, MAGED1, SPOCK1, COPS9, VDAC2,
FABP2, GSTO1, RESP18, CREB3L2, NUCB1, SGPP2, IGSF5, SNAP25, SHISA5, NTAN1, PGD, CD151, ATP5PF, PXDN, UPF3B, EID1, PGAM1, SARAF, CRIP2, PPA1, NDN, ATP6V0C, ZCCHC12, ITM2B, GNAI2,
APP, TCEAL1, ATXN10, GABARAPL1, ELP2, DAD1, APLP1, VGF, COL4A1, FLNB, PAM, DNPEP, PLS3, CTNNA1, WFS1, EIF1, TTR, CALM2, CLDN7, CTSL, HSBP1, PTPRF, PPP2CA, S100A6, SCG3,
TMED3, RAB6A, TGOLN2, ANK1, SH3GL2, RBP4, ATP5PD, GAPDH, SAR1A, TXNIP, PFN2, APOA1, NDUFC2, SERPINE2, ATP5F1B, SNAP47, MDH2, SLC25A4, TOMM6, AIRE, CNN3, PPY, VCP, EEF2, CYB561,
SQLE, CHGB, AKR1A1, SST, POLR2B, GCG, TMBIM6, EMC10, ACTG1, MAP1LC3A, COL4A2, AP2M1, PMP22, COL6A2, ITM2C, CD200, HPCAL1, CCT3, NELL1, ACLY, OGFOD3, EIF3F, RPL36AL, IDH1, PNMA8B,
PKD2, TDG, NEFL, ASB4, FFAR2, PCSK1, LYPD8, COL6A1, HSPA8, CALML4, CHGA, SMARCA2, DUSP1, CTTN, STMN3, ATP6AP2, FEV, SCG2, ZWINT, GRN, B2M, FNTA, SUMO1, HINT1, FAT1,
ARMCX2, UQCRC1, PGK1, CSTB, ANXA5, UBA52, NAA20, UQCRB, CYCS, SRP14, POM121, SLC40A1, TUBB2A, HCFC1R1, STMN1, PYY, CALR, NPY, SLC37A4, PSMD14, FAM120AOS, PDK4, SLC25A1, SDF2, MACROH2A1,
MADD
